# Volasertib_NCI-H2030

Organism: Homo sapiens
Source: Harmonizome dataset Tahoe Therapeutics Tahoe 100M Perturbation Atlas
Set type: drug perturbation
Association: gene-drug perturbation associations by differential expression of gene following drug perturbation
Measurement: gene expression by RNA-seq

Volasertib perturbation in NCI-H2030 cell line (Tahoe Therapeutics)

Increased expression (100):
ZFAND3 CXCL8 ARIH1 RPS4Y1 B2M HSP90AB1 RBM39 WDR43 SIK3 WAC PPP2R2A TPD52 DYRK1A COPA HIVEP2 EEF2 USP3 SOD2 PLOD2 PSMD14 CNOT1 NCKAP1 RNF145 PUM1 NPM1
FTH1 TRA2A PUM2 GOLGA4 HNRNPC MATR3 TFG MCL1 ADAM17 EIF1 RLF YME1L1 GPBP1 APP PRRC2C PPP1R15A OLA1 COG5 BRD2 MARCHF6 PM20D1 ABL2 HIF1A EIF3H SPAG9
FOS MLLT10 ANKRD11 TXNRD1 DSCAM CCNL1 CHD1 NEK7 HSPA8 PTK2 NAMPT GLS2 MLF1 UBR5 NOP58 EWSR1 QKI RAB18 USP36 KHDC4 FOSB EZR RAB1A HELZ ELOVL5
BCLAF1 CDC73 TBL1XR1 KCMF1 RTN4 EIF4A2 NUP58 RAB7A GARS1 ZNF207 SEC23A ABTB2 NAA15 RPL3 DHX15 BTAF1 HLA-B RUNX1 CNOT6L PPP2R5E ZNF292 RBPJ GPHN RICTOR UBE2D3

Decreased expression (100):
- ROBO2 (roundabout guidance receptor 2)
- THSD4 (thrombospondin type 1 domain containing 4)
- PDE4D (phosphodiesterase 4D)
- GAPDH (glyceraldehyde-3-phosphate dehydrogenase)
- HSP90AA1 (heat shock protein 90 alpha family class A member 1)
- ACTG1 (actin gamma 1)
- CMIP (c-Maf inducing protein)
- POTEF (POTE ankyrin domain family member F)
- VIM (vimentin)
- DYNC1H1 (dynein cytoplasmic 1 heavy chain 1)
- DOCK4 (dedicator of cytokinesis 4)
- PITPNC1 (phosphatidylinositol transfer protein cytoplasmic 1)
- TMSB10 (thymosin beta 10)
- BICC1 (BicC family RNA binding protein 1)
- SHANK2 (SH3 and multiple ankyrin repeat domains 2)
- IGF2 (insulin like growth factor 2)
- MAML3 (mastermind like transcriptional coactivator 3)
- DST (dystonin)
- UTRN (utrophin)
- EGFR (epidermal growth factor receptor)
- NEGR1 (neuronal growth regulator 1)
- AHNAK (AHNAK nucleoprotein)
- BASP1 (brain abundant membrane attached signal protein 1)
- PKM (pyruvate kinase M1/2)
- LDHA (lactate dehydrogenase A)
- RAD51B (RAD51 paralog B)
- FLNB (filamin B)
- EFNA5 (ephrin A5)
- TM4SF1 (transmembrane 4 L six family member 1)
- ACTN1 (actinin alpha 1)
- KCNMA1 (potassium calcium-activated channel subfamily M alpha 1)
- STC1 (stanniocalcin 1)
- GPRC5A (G protein-coupled receptor class C group 5 member A)
- SVIL (supervillin)
- GRAMD1B (GRAM domain containing 1B)
- SRGAP1 (SLIT-ROBO Rho GTPase activating protein 1)
- SLC38A2 (solute carrier family 38 member 2)
- ZBTB20 (zinc finger and BTB domain containing 20)
- AGAP1 (ArfGAP with GTPase domain, ankyrin repeat and PH domain 1)
- IGFBP4 (insulin like growth factor binding protein 4)
- TPM4 (tropomyosin 4)
- EGR1 (early growth response 1)
- PYGL (glycogen phosphorylase L)
- TPM1 (tropomyosin 1)
- ARHGEF28 (Rho guanine nucleotide exchange factor 28)
- SAMD4A (sterile alpha motif domain containing 4A)
- IMMP2L (inner mitochondrial membrane peptidase subunit 2)
- GLIS3 (GLIS family zinc finger 3)
- DOCK5 (dedicator of cytokinesis 5)
- HMGA1 (high mobility group AT-hook 1)
- NEBL (nebulette)
- SEMA3A (semaphorin 3A)
- TOP2A (DNA topoisomerase II alpha)
- AK1 (adenylate kinase 1)
- TTC28 (tetratricopeptide repeat domain 28)
- FLNA (filamin A)
- EHBP1 (EH domain binding protein 1)
- PDE8A (phosphodiesterase 8A)
- ZMYND8 (zinc finger MYND-type containing 8)
- PFN1 (profilin 1)
- SLC35F3 (solute carrier family 35 member F3)
- TFPI (tissue factor pathway inhibitor)
- UBASH3B (ubiquitin associated and SH3 domain containing B)
- TRIO (trio Rho guanine nucleotide exchange factor)
- SYNE2 (spectrin repeat containing nuclear envelope protein 2)
- P4HB (prolyl 4-hydroxylase subunit beta)
- CSGALNACT1 (chondroitin sulfate N-acetylgalactosaminyltransferase 1)
- PFKP (phosphofructokinase, platelet)
- PTMA (prothymosin alpha)
- CUX1 (cut like homeobox 1)
- EXT1 (exostosin glycosyltransferase 1)
- FOXP1 (forkhead box P1)
- FMNL2 (formin like 2)
- TFPI2 (tissue factor pathway inhibitor 2)
- THBS1 (thrombospondin 1)
- SERPINE2 (serpin family E member 2)
- CDH4 (cadherin 4)
- IGFBP3 (insulin like growth factor binding protein 3)
- VCL (vinculin)
- KYNU (kynureninase)
- ASPH (aspartate beta-hydroxylase)
- HNRNPA2B1 (heterogeneous nuclear ribonucleoprotein A2/B1)
- ERO1A (endoplasmic reticulum oxidoreductase 1 alpha)
- NQO1 (NAD(P)H quinone dehydrogenase 1)
- RERE (arginine-glutamic acid dipeptide repeats)
- NAV3 (neuron navigator 3)
- SMOC1 (SPARC related modular calcium binding 1)
- TAGLN2 (transgelin 2)
- MTHFD1L (methylenetetrahydrofolate dehydrogenase (NADP+ dependent) 1 like)
- ASAP2 (ArfGAP with SH3 domain, ankyrin repeat and PH domain 2)
- PLS3 (plastin 3)
- RNF213 (ring finger protein 213)
- CAVIN1 (caveolae associated protein 1)
- BABAM2 (BRISC and BRCA1 A complex member 2)
- ASAP1 (ArfGAP with SH3 domain, ankyrin repeat and PH domain 1)
- EXOC4 (exocyst complex component 4)
- DHRSX (dehydrogenase/reductase X-linked)
- MBNL1 (muscleblind like splicing regulator 1)
- S100A6 (S100 calcium binding protein A6)
- LOC112694756 (uncharaterized LOC112694756)
